Organism: Homo sapiens
Source: Harmonizome dataset LINCS L1000 CMAP CRISPR Knockout Consensus Signatures
Set type: gene perturbation
Association: gene-gene associations by differential expression of gene A following perturbation of gene B
Measurement: gene expression by L1000 assay

Increased expression (250):
IGFBP2 CHP1 NFKBIE FABP1 VCAM1 WFDC1 DCXR CETN2 PUF60 RPS4Y1 PCGF2 NMU CEBPA PCK1 BCHE FGFR3 FZD5 TSPAN8 COG2 MRPS16 DCK MARCKSL1 SLC3A1 SUCLG2 LGALS4
PRAME SERPINB9 FASN DMAC2L FCGBP ECI2 PXMP2 CHKB GIMAP6 COL18A1 PRUNE2 ETFB IARS2 IGFBP1 SHLD2 CD69 CRYL1 RPS5 SLC4A4 TUBA1A CD302 MLF1 BIRC5 ESD ACP3
SLC6A8 DERA CES1 A2M RFC5 TRAPPC3 MANSC1 ADIRF GINS1 APOC2 LSM5 RGCC GSTA4 GIMAP4 AEBP1 GLRX5 MSLN LAPTM4B FAM162A LSM2 KLK3 ALDH1A1 SIRT5 POLR1D LEPR
AKR7A2 ID3 CHMP6 NMT2 PDLIM2 OGFOD3 CAMK2N1 TCIM SORL1 RNASE6 SLC44A4 AHCY RFK ATP5MC2 MAOB CST3 GPX3 TBXA2R NSG1 PDCD4 LGALS13 SERPINB6 ELOVL6 PROM1 ADAMDEC1
TAL1 ID1 NIPSNAP2 UGT2B15 EPHX2 TMEM106C TMX4 SLC37A4 NHS KLK2 QDPR IL13RA2 SMAD6 THYN1 GTF3A SELL NQO2 UNG CYTL1 DEGS1 MGP ARHGAP6 H2AZ2 DDAH2 MAN1C1
SOX9 ODC1 CHCHD7 ALDH5A1 EMILIN1 HAMP TMEM14B CCNB1IP1 SLC25A1 NEDD9 ACKR3 AOC1 PCOLCE2 CNPY3 SLC2A4RG CIAO3 GLO1 SRI NDUFA9 C1RL PTGER4 PPP1R2 SULT1E1 HEPH MTCH2
PRIM1 ARL3 ZDHHC4 SDHAF3 P2RY14 KLRB1 BGN MLH1 PRDX4 DLG5 HMGN2 SRPX DLEU1 MAGEA3 NDUFB7 ANG ARID4A STON1 MRPL12 TMEM38B PRKCA TM4SF4 MMRN1 SEMA4G NSMCE4A
CYP4F3 RLIG1 MIPEP TST AMD1 SNRPF AKR1B10 CCNA2 TOX HACD1 BACE2 HAUS4 VWA5A NME4 MTARC2 CD2 SLC39A4 GGA1 F5 SNCA NUP37 REPIN1 IFT57 RAI2 PSME1
SLC25A15 PHB2 LLGL2 POGLUT2 PLCL1 PPP2R3C EIF2AK2 LIG1 CPS1 COL3A1 SLC27A5 XPA PDGFRA RNASEH2B SPON1 FGB CLCA1 ABCC4 DPYSL3 PTMS NOP53 BPHL SETMAR MAL HPF1
HS3ST1 PCCA PPP1R13B PCYOX1L NSL1 GNAS CEP68 TMEM254 TYRP1 NUDT4 ZCCHC10 GPR65 ZMIZ2 MRPL57 IFT52 HOXB7 CD3D NEK2 NELFE WASHC3 SPARC PRKD1 NPM3 RNF5 SKIC8

Decreased expression (250):
PLK2 SERPINB2 TPBG SNAP25 HSPA1A FRS2 EGR1 S100A9 SYT1 SCGB2A2 SIRT3 CITED2 TFPI2 ATF3 MBL2 SPRR3 SFRP1 ADI1 OGT DHRS2 ZBTB38 DUSP5 GADD45A SCGB1D2 PLXNC1
IFNGR1 ASS1 SLC30A1 GPRC5A ABHD6 DAPK1 DNAJA3 KRT23 HERPUD1 KRT17 HK2 DDX21 CARMIL1 TNFAIP6 PPP4R3A STC2 MDM2 TPD52L1 VLDLR KRT7 PDZK1IP1 S100A8 FNDC3B ARMCX3 SASH1
TCN1 MAN2A1 ADCY9 MED13 SNAPC1 CREB3L2 GULP1 DDIT3 PPP1R15A RHOBTB3 TTN PPP2R5E RTN4 KRT18 PHIP BAZ2B JMJD1C MTF2 MYOF ADM MEG3 PMAIP1 SIRPA CDKN1A RBFOX1
ZFC3H1 CPD MCL1 PDE4DIP KYNU LYN TRIP6 CD55 TRIM22 NOTCH2NLA CXCL2 TFAP2C DST ARPP19 P2RX5 SV2B AP1S2 PXDN TRAM1 SLPI EHD3 MFAP4 TASOR2 IL6 CHAC1
PIEZO2 TRIO FOSB CNTN1 WSB1 DNAJB9 NEFM DNAJC10 MGLL CSNK1A1 PRNP MAP1LC3B MKNK2 DCLK1 TAGLN CA11 CD37 CRISP3 KRT15 EMC2 PCNA ACTA1 PNISR KLHL41 BEX1
PERP DUSP1 RBM26 PPL TIPARP MUC5B PHACTR2 CERT1 ARHGEF2 MCM2 SEL1L3 S100P ADAM10 AIM2 CDKN2A UBE2H GAB2 PIP PTPRG GLIPR1 LPCAT1 MYL1 ZFAND5 OXTR PFKFB3
SH3GLB1 ATXN7 MB SYNE3 REEP1 ATP6V1C1 SERPINB8 MYL2 FKBP11 USP47 SEMA3C IFIT3 COBL ATP2B1 CEBPB PLAUR PLPP2 SLC38A1 GLRX ZNF711 STX3 ALDH1A3 SLC39A6 PODXL NIPBL
GOLT1B CLDN10 SH2B2 KLF6 HSPB8 KRT6A THBS4 CEACAM6 CCP110 CLDND1 PLIN2 LEPROT EPB41L3 CHORDC1 NEAT1 ZNF117 DNAJC2 CXCL8 DNAJB4 MFAP3L ZNF91 PAK1 FUT8 GPX1 RAB3GAP2
CYP27B1 SERPINH1 ISG20 CKM TMPRSS11E ASNS SEC62 SLC35D1 SPRR2B OLFML2A ELL2 NCK1 AZU1 NR4A2 LRP8 ZNF160 PLPP3 ADAM12 DYNC1LI2 NPTN RANBP2 TBC1D9 ADAM17 PUM3 SPRR1A
RBMS1 EXOC5 THY1 TSPAN13 CDK17 TTC39A ENPP1 PHLDA3 GBP2 ZNF721 BTF3P11 LYPLA1 ASPA ETS1 GLS CADM1 GOLGA8A KANK1 RYBP TNNC2 TVP23B TNNI2 LCN2 ACTN2 MARK3

Gene set: ADH1A
alcohol dehydrogenase 1A (class I), alpha polypeptide. This gene encodes a member of the alcohol dehydrogenase family. The encoded protein is the alpha subunit of class I alcohol dehydrogenase, which consists of several homo- and heterodimers of alpha, beta and gamma subunits. Alcohol dehydrogenases catalyze the oxidation of alcohols to aldehydes. This gene is active in the liver in early fetal life but only weakly active in adult liver. This gene is found in a cluster with six additional alcohol dehydrogenase genes, including those encoding the beta and gamma subunits, on the long arm of chromosome 4. Mutations in this gene may contribute to variation in certain personality traits and substance dependence. [provided by RefSeq, Nov 2010] (NCBI Entrez Gene Database, 124)
Link: https://ncbi.nlm.nih.gov/gene/124
